Organism: Homo sapiens
Source: Enrichr library LINCS L1000 Chem Pert
Set type: genes differentially expressed after treatment with a drug or compound
Resource: https://clue.io/

Up-regulated or higher (40):
ZXDB ATP6V0C CUL4B EPHA3 CDC14B NPAS2 AGL CLCNKB EIF4B PTPRC IDUA KAZN CFAP68 EHMT1 APMAP PWP1 APBB2 DOCK6 STX1A CAPRIN2 HLA-DRA ITGB3 DGAT1 PLSCR1 DKFZP434A062
LCN2 RAB11FIP2 ENPP1 AAK1 NCK1 ZXDC AOX1 NRG1 DYRK1B CD3G ALDH7A1 DNTTIP2 KATNA1 LDLRAP1 TMEM230

Down-regulated or lower (38):
NR3C1 EPHX2 GP9 NPRL3 CDV3 ERAP1 HERC6 CMAS GNAI2 ZNF862 SPR PRKCI GRM1 CCDC25 ERBB3 SLC25A16 ANXA7 DNM1L DCAF8 KIF25 CHRD ZNF83 ERLIN1 CIRBP BBX
DHX15 ALDH9A1 ZNF821 CLTB BID CCL8 DKC1 STK10 EPB41L1 CDHR1 CEP85 AAGAB RASGRF1

Set: CPC012 HCC515 6H-BRD-K72505034-10.0
